Organism: Homo sapiens
Source: Enrichr library LINCS L1000 Chem Pert Consensus Sigs
Set type: genes differentially expressed after treatment with a drug or compound
Resource: https://maayanlab.cloud/sigcom-lincs/#/Download

Up-regulated or higher (237):
ACVR1, ADAMTS5, AHCYL1, ANKRD10, ANO1, ANXA3, APOLD1, ARF4, ARFGAP3, ARG2, ARHGAP29, ARHGEF2, ARMCX3, ARPP19, ASNS, ASPN, ASS1, ATF3, ATF4, ATP2B1, AZGP1, BACH1, BHLHE40, BHLHE41, BMP2,
BRD2, BTG1, BTG3, CBS, CCL20, CCNB1IP1, CCND2, CCNL1, CD55, CDKN1A, CEBPB, CEBPG, CHAC1, CLDN3, COL11A1, COL9A2, CREB5, CRYAB, CSGALNACT2, CTH, CXCL1, CXCL2, CXCL3, CXCL8, CYBRD1,
CYP1B1, DDIT3, DDIT4, DNAJB2, DNAJB9, DNAJC10, DSP, DUSP5, DUSP8, EFNA1, EIF1, EIF2AK3, EIF2S2, EIF4EBP1, F3, FBN2, FHL2, FKBP11, FMOD, FNTA, FOS, FOSB, FOSL1, FOSL2, GADD45A,
GDF15, GEM, GFPT1, GOLT1B, GPX7, GSAP, GSDME, GTF2IRD1, GTPBP2, GULP1, HBP1, HERPUD1, HMOX1, HSP90B1, HSPA13, HSPA5, HSPA6, IER3, IFRD1, IL1A, IL6, INHBA, INHBE, INSIG1, IRF7,
IRS2, ISG20, ITGB4, JAG1, JMJD1C, JUN, JUNB, JUND, KBTBD2, KCNK1, KDELR3, KDM7A, KLF10, KLF4, KLF5, KLF6, KLF9, KLHL24, KLK10, KLK5, KRT14, KRT23, LAMB3, LAMC2, LARP6,
LCN2, LGALS3, LGALS4, LIF, LY75, MAFF, MAGED2, MAP1LC3B, MAPK6, MFAP5, MLF1, MSLN, MSX1, MT1G, MT1H, MT1HL1, MT1X, MTHFD2, MXI1, MYC, NAMPT, NFIL3, NOP53, NOTCH2NLA, NPC1,
NR1D2, NUCB2, NUPR1, OSER1, PCK2, PELI1, PENK, PER1, PHGDH, PIEZO2, PLAUR, PLPP2, PMAIP1, POSTN, POU2AF1, PPP1R15A, PSAT1, PTGS2, PTX3, PXDC1, PYCR1, RABAC1, RABGGTB, RELB, RIPK2,
RND3, RNF19B, RNMT, RPS4Y1, RRAGC, RRP12, S100P, SAT1, SAV1, SCD, SEC24D, SH3YL1, SHMT2, SIAH2, SIK1, SLC16A6, SLC19A2, SLC1A4, SLC35F2, SLC38A2, SLC39A14, SLC3A2, SLC67A1, SLC7A1, SLC7A11,
SLC7A5, SMOX, SORBS2, SOX9, SPRY2, SQSTM1, STC2, TAC1, TCEA1, TGIF1, TIMM9, TIMP1, TIPARP, TMEM243, TMEM39A, TMEM87A, TMPRSS3, TNFAIP3, TNFAIP6, TNFRSF10B, TPD52, TRIB3, TSC22D3, TUFT1, UAP1,
UFM1, UPP1, VEGFA, WAC, WBP2, WDR45, WIPI1, XBP1, XPOT, ZFP36, ZNF165, ZNF91

Down-regulated or lower (248):
TOP2A, GATM, PPP1R3C, MDFIC, SYNPO, MEIS2, SNX10, SUSD4, CCNA2, MYBL1, HMGB3, FLRT2, NR2F2, E2F8, MCM3, AP2S1, MCM10, CEP68, GSTA4, CITED2, C7, VASH1, CFI, SLC15A2, GINS2,
BUB1, SHROOM2, CDC7, CKB, KRT13, ESPL1, POLR2L, PLA2G15, HMGN3, C1QB, KANK2, TXNDC9, POLE2, TERF1, UBE2N, ASF1B, S100A8, FHOD3, KIF23, SPC25, CD93, EFEMP1, TCF21, PRDX2, CALD1,
DNM1L, PRF1, ASCL1, CDCA3, NDC80, FBLN1, SRSF1, NDNF, HOXA10, IKBKE, PLK1, CCNF, HPGD, ASPM, HNMT, DLD, POLR3K, SERPINF1, CD200, KIF18B, MSH2, ZNF185, RAD51C, DHRS2, AURKA,
SPDL1, OIP5, SERPINB3, ABCC5, CDC25A, METAP1, ABCD3, GZMK, FBXO3, TRIB2, MAOB, GM2A, LSM3, UGT2B17, CDKN2C, SRPX, PBK, CCND1, CCL5, TGFBR3, CD8A, POP5, MS4A6A, NREP, LOXL1,
RRS1, CAPZB, SDC2, RNASET2, MRPL16, CPE, CLEC2B, BCHE, NAT1, VDAC3, TSEN2, ACTG2, VAMP8, CPOX, WFS1, NHERF1, GYS1, PSRC1, FASTKD3, CSRP1, PTGER4, IDH2, NPTX2, SAMSN1, JPT1,
TUBB6, POLR3B, HMG20B, TRIM24, GLRX5, PLN, CD53, NCAPH, SNRNP25, LYZ, FABP5, UGP2, TUBB3, STEAP3, NACC2, TACC3, UNG, CRYBG1, CILP, SVIL, DAPK1, HPGDS, TYROBP, TSLIG3A, CD14,
TUBB2A, DPYSL3, MARCKS, WWTR1, TARP, S100A7, MCOLN1, NR2F1, LAMA4, RHOBTB3, EPHX2, RBPMS, SCGB1A1, MYD88, RRM2, PPP2R3C, FEN1, VCL, HMMR, ASRGL1, ABCC10, TSPYL4, HS3ST1, MSRB1, BIRC5,
PLAC8, CNN3, PXMP2, DNMT3B, GALNT2, ITPKB, CAND1, B4GAT1, EPHB2, DSCC1, PRC1, TFPI2, HOXB7, GIMAP6, STMN1, GLIPR1, SUOX, BLM, TMEM164, MKNK1, EXO1, MARCKSL1, RFC5, CNN1, IMP3,
CDK1, CIAPIN1, LMNB1, PSMA6, VRK1, HBB, CX3CR1, SERPINB9, ST3GAL6, NDUFB3, TUBB4B, COL4A6, GZMA, ITGB2, NEIL3, KIF20A, ALDH1A2, PARPBP, EMP2, RBP1, RIDA, CTSZ, PRKAR2B, ADH5, NCAPD3,
TOX3, STAR, SORL1, TMEM14A, CA2, ST6GAL1, SERPINE2, SPAG5, ADARB1, KIF2C, S100A9, LAMB1, PPP3CA, ITM2A, ARHGDIB, SPP1, NDP, OLFM1, GPI, AK1, DLGAP5, SKP2, CBX1

Gene set: Heliomycin
